Organism: Homo sapiens
Source: Enrichr library RNAseq Automatic GEO Signatures Human
Set type: genes differentially expressed between conditions of a GEO RNA-seq study

Up-regulated or higher (250):
A2M, ACCS, ADAMTS14, ADAMTS3, ADRA1B, ADRB1, AFMID, AK4, ALAD, ALAS2, ALKBH3, ANOS2P, ANTXR2, ANXA3, AP1G1, APOA1, APOBEC2, AQP3, ARG2, ARHGAP25, ARRDC4, ART3, ASAH1, BICDL1, BIK,
BNIP3, BNIP3P1, BSPRY, C4B, CAB39L, CAMK2G, CAVIN4, CBS, CCL21, CD36, CD9, CDCA7L, CDH13, CDH5, CDH8, CDIN1, CDK18, CENPBD1P, CFAP299, CH17-264B6.4, CHMP1A, CITED4, CNTN1, COG4, COLEC11,
COX4I1, CPS1, CPXM2, CRELD1, CREM, CTC-435M10.3, CTD-2245F17.3, CXCR4, CYB5R1, DBNDD1, DBNDD2, DDR1, DDX3Y, DDX60, DECR1, DEF8, DMKN, DOC2GP, DOK4, DRC4, DYSF, ECSCR, EIF1AY, EIF3C, EIF3CL,
ENO2, ENPEP, ENPP5, ERMP1, EXTL1, F11R, FAM162A, FAR2P1, FBP2, FGF7, FLRT3, FOCAD, G0S2, GABARAPL2, GALNS, GAREM1, GATD3, GATM, GBE1, GLT1D1, GPR37, GPT2, GUCY1A1, H2AC6, HHEX,
HIGD1A, HOPX, HSPA8P1, HSPA8P8, HSPA8P9, IAH1, IFIT1, IGFBP4, IGSF23, IL34, IL6STP1, INHA, IRX2, IRX2-DT, IST1, ITGA8, KCNJ2, KCNK6, KCNMB4, KDM5D, KLF9, KLHL36, KLHL41, KRT8P36, KRT8P39,
KRT8P8, LACTB, LACTB2, LAMB3, LARGE1, LGALS8, LRRC1, MASP1, MAT1A, METTL15, MLLT3, MMP1, MMP11, MMP23A, MTCO1P12, MTIF3, MYCT1, MYH14, NAMPT, NKX3-2, NLGN4Y, NOD1, NPNT, NTS, OR7E38P,
P2RX1, PAPPA2, PCDHGB4, PDGFB, PDPN, PEX6, PHACTR1, PHLDB2, PLCXD1, PNRC1, POTEI, POU2F2, PRDM16, PRDM8, PRKY, PSPHP1, PTPRB, PWP2, PYGL, PYROXD2, QDPR, RAB17, RASL11B, RASSF7, RIMBP2,
RMDN2, RNASEH1P1, ROBO1, RP11-159J3.1, RP11-329A14.1, RP11-577H5.5, RPS4Y1, RUNDC3B, RWDD2A, RXFP1, SALL3, SCN7A, SCN9A, SCP2, SEMA3E, SERPINI1, SGIP1, SH3GL3, SLC15A4, SLC1A7, SLC25A20, SLC28A3, SLC2A3, SLC30A8, SLC38A8,
SOD3, SORD, SOX17, SOX4, SPG7, SPINT2, SPOCK1, SPOCK2, ST3GAL2, ST6GAL1, STAT4, STC1, STING1, SULT1A2, SV2C, SYTL5, TAFA5, TBC1D22A, TBC1D3D, TBC1D7, TBCK, TERF2IP, TIGAR, TMEM135, TMEM176A,
TMEM35A, TMSB4Y, TNFAIP1, TNFRSF1B, TP53I3, TPD52, TPI1, TPP1, TRIM24, TSPAN13, TUBA4A, TXLNGY, TXNL4B, UBE2E1, UBE2E2, USP9Y, UTY, VEPH1, VPS37B, WDR59, ZFY, ZNF419, ZNG1A, ZNRF1, ZP3

Down-regulated or lower (250):
HMGCS1, ULK4P3, SAMD5, GALNT17, WNT11, CACNA1G, DUSP15, PSG4, STUM, OPCML, CNTN4, SH3YL1, WSCD2, HOXA2, STXBP6, FAM24B, LINC00680, PHACTR3, AMOT, SFRP1, INSYN2B, LUZP2, MSL3, PCDH11X, FAM110C,
KHDRBS3, TXLNG, PAX8, MCAM, ADA2, ZBTB21, RTN4R, EIF1AX, AGAP10P, LSM11, ITGA2, ESRP2, PLD6, GYG2, ZBED10P, LRRC61, ZNF69, AL136097.1, IL33R, UPK3BL1, NSG2, SDC1, UCP2, MALL, KIF5C,
GRIA1, PLAGL1, KIF1A, CDK16, VAT1L, C3orf70, TMEM255A, PRPH2, NOP56P1, TBX3, SLIT2, GJA5, DLGAP1, CA3, TNFRSF14, FAM182B, GNG4, MTLN, FAM163A, TRAPPC2, RP11-15J10.1, KLHL15, ACTBP6, KCNIP3, ARHGEF34P,
FAM181B, NAP1L3, SFRP5, SSTR1, ALX3, ADH1B, PNMA3, TRIM4, CTD-3214H19.16, AMY2B, CAMK4, INAVA, SLC6A6, NEFL, SOX3, NKAIN1, IRX5, STON1-GTF2A1L, F2RL2, SNCG, ELFN1, RP11-598P20.5, AMMECR1, HAPLN4, ZNF736,
CPLX2, TSPAN11, SLC35D3, SRRM4, HCN2, PUDP, UNC5A, APCDD1, EGR1, ADAMTS8, NMRK2, LAMP3, KCNF1, SRRM3, CYTH3, XXBAC-BPG246D15.9, PGBD5, TRH, JAG1, ACTA1, LAMA4, CLIC6, SPATC1L, SHD, B4GALNT1,
MAN1A1, GABRA2, IMPDH2, NDUFV2P1, MDGA1, CTD-2587H24.4, EPOP, BCL2, TRIM47, SEMA6B, DCX, STS, DKK1, GEMIN8, BRINP3, NAMPTP1, HSPA6, ACTG1P9, SEPTIN3, KCNQ2, ZNF536, GHR, ALG10B, SLC17A9, KIF21B,
C1QTNF4, GNAL, FAM133A, IRX6, LINGO1, GPRASP1, RAI2, CES1, NBPF8, NEURL1B, PHOX2B, ASS1P11, CXorf38, ELAVL4, USP11, KIAA1549L, LILRB5, PNPLA4, SLFN12, RNF175, CNTFR, SYAP1, SUSD4, TRIM58, KCNQ3,
NEFM, ARHGAP6, ADD2, NYAP1, LRCH2, PTPRQ, TBL1X, TFAP2A, TRIM61, ZNF229, ZRSR2, IRX3, CRIP1, ATP8B1, SYT14, EIF2S3, FITM1, RGS8, CH507-9B2.5, RET, GNAZ, THBS4, SASH1, APOO, HSP90AB2P,
C4B_2, ADGRB1, DOC2B, EPB41L4B, GRIK5, PCLO, CTD-2313D3.1, RASD1, COL22A1, SGCD, PRPH, GRIP2, ALDOC, AKAP19, CSMD1, ALDH16A1, GFRA2, FOXO6, CCN3, LDLRAD4, RP11-244H3.4, EPHA4, PPP2R2B, ACTG1P20, NLRP2,
MSX2, EGFR, EPHB1, KAZN, CNR1, ADM, FGFBP3, AC011330.5, EIF1AXP1, DRD1, ESPNL, MC5R, DRGX, ARSD, CDHR1, LDLRAD3, CACNA2D3, TMEM26, QNG1, TENT5B, AFF2, RIMS2, OPRK1, TMEM233, VCL

Gene list: Cell-Derived Cardiomyocytes Cardiomyopathy Familial GSE121559 1
Study: GSE121559
